Silenced gene: ZNF286A
Species: Homo sapiens
Database: CM4AI KOLF21J CRISPRi Gene Perturbation Atlas, Harmonizome

Up-regulated genes (177):
GAGE10, FAM90A1, SPDYE2B, FSCN2, DPEP2, PVRIG, R3HDML, PCDHGA3, CMTM5, NTNG1, RARRES2, LAIR1, EBLN1, BHLHA9, HOPX, CIITA, TEKT2, ZNF800, TXNDC8, CCN5, OR56A4, TSGA13, TRPM5, HPX, KRT80,
SMIM43, PDLIM4, NOTCH4, MYT1, EPO, ZC3HAV1, RUMY4, DOCK6, ERH, PPP1CA, SAP30, HMGCS2, TXNDC2, LY6E, MYBPC3, ERVFRD-1, MICA, OR8D4, BPIFB1, TUBE1, SSTR5, LRRC10B, CCDC197, SLC46A3, THPO,
SST, ITGA9, MARCHF10, IL17REL, OCM2, SF3B4, LSP1, CD79A, PDCD2, EMP1, GREP1, TRIM47, FOXC1, NUTM2D, HTR3D, TAS2R1, SLC23A3, RSPH4A, SGSM1, EPN3, ZSWIM2, DEFB106B, RNASET2, GPR55, PBOV1,
PRKAG3, COX7A1, SERPIND1, MAGEB17, POTEI, SLC38A8, CCDC27, MIA, MAGED4, CHAT, PARK7, OMA1, CDK10, ADRB1, NIM1K, PRB1, ADCY5, PRR27, OR5H1, THEMIS, FOXS1, EDC4, OR10G4, ART4, PRKG2,
KRT16, BNIP5, SRGN, ANKRD33, WDR90, OR2H2, NXF2B, PENK, SIM2, TMEM60, GABRA6, RPS6KA4, GTSF1, FGF17, NUGGC, GFRAL, IL22RA1, RDH11, VKORC1, DRC7, TRPC4AP, TMEM255A, WNT11, MYLK2, GATAD1,
BNC1, PIPOX, VSX1, EPCIP, SAMD11, SIGLEC16, TMPRSS13, KPTN, RAB44, RAB7B, SLC22A8, SLC18A1, CSTA, SCML4, STPG3, PNLIPRP1, C11orf42, LOC124906010, CABP4, CDC20B, PAX3, CASQ2, OR2A5, SPEGNB, SP7,
LCTL, VNN2, PCSK1, ACE2, TMEM276-ZFTRAF1, VTA1, PKD2L1, SLC10A6, TNFSF14, EGR2, THRSP, CLEC6A, ADH1A, CCDC78, ARMCX5-GPRASP2, SLC36A2, CNOT1, EXOC3L4, OXGR1, MLF2, ABCC12, SLC22A11, CLEC9A, IL17B, CDH17,
CAMK1G, TSPAN5
